Gene set: Tbk1-Mettl3 Antiviral Mettl3 Heterozygous GSE159421 1
Species: Mus musculus
Database: Enrichr library RNAseq Automatic GEO Signatures Mouse
Study: GSE159421
Set type: genes differentially expressed between conditions of a GEO RNA-seq study

Up-regulated or higher (249):
Zfp788, Wipf3, Fam107a, Sult1a1, Trhr, Scn10a, Gstm1, Tns2, Gnmt, Gm45062, Arl4d, Rem2, Errfi1, Endod1, Slc27a1, Lyrm4, Tgtp1, Abhd15, Dbndd2, Gpr65, Crym, Pdyn, Cfh, Prr32, Prlr,
Thrsp, Mad2l2, Pdk4, Tmprss6, Cfap65, Ppp1r2, Pla1a, Txnl4b, Zfp799, Vangl1, Apoc3, Tppp3, Net1, Txnip, Hrh3, Rpl7a-ps12, Prodh, Aldh1l1, Scara3, Hc, Gpr83, Phyhd1, Saa3, Zfp157, Mt2,
Ak3, Pla2g3, Kirrel2, Ugt1a6a, Capn11, Npr3, Ivd, Gm5108, Zfand4, Gpr88, Hyal1, Cdkn1a, Mfsd2a, Gabrr2, Slc25a34, Prg4, Ankmy2, Zmynd12, Lrrc17, Arrdc2, Gm28661, Mid1-ps1, GM10038, Rab26, Gm10401,
CR974586.2, Zfp810, Hmgcs2, Slc24a4, Itih5, Ramp2, Slc4a11, Pdzd2, Noct, Pnpla7, Btg3, Arhgef3, Card14, Sparc, Dsg2, Prdm12, Acot11, Dnah14, Cytl1, Igfbp3, Gjb6, Rwdd2a, Clic6, Gm17970, Sdc4,
Htra1, Sox11, Matn1, Tfcp2l1, Tac1, Omd, Plin4, Lmo3, Sh2b2, Glp2r, Tcim, Tdo2, Timp4, Camk1g, Ets2, Gpx3, Arrdc3, Acacb, Fzd2, Kyat3, Sub1, Zbtb16, Camk2a, Xdh, Nt5dc2,
Ahcy, Larp7, Sgk3, Ppp1r1b, Cpt2, Lmo7, Gpt2, Apod, Sesn1, Rhou, Gm28845, Matn2, Gm28035, Awat2, Chil3, Scara5, Tmem254, Prelp, Mrpl41, Rasd1, Eps8l1, Cfap126, Fkbp5, Tekt4, Slco1a5,
Gm10286, Ndrg2, Rps24, Mgp, Gm11627, Depp1, mt-Co3, Cyp4b1, Ddc, Gm12070, Ddi2, Ptk2b, Hapln2, Tmem50a, Rtp1, Gm21093, Sgk1, Gm10941, Gstm5, Pnpla2, Fgfbp1, Selenop, Lenep, Gm43302, Lcn2,
Map3k6, Wfs1, Gm3752, 3110040N11Rik, Dpcd, Ociad2, 2610042L04Rik, Il11ra2, Mfap5, Zfp454, Ypel5, Apoc1, Trmt5, Hpca, Adipor2, Igfbp4, Ppp1r7, Itih3, Pxmp2, Ucp2, Gpr179, Sidt1, Tsc22d3, Nbl1, Heph,
Cdkl4, Siglec1, mt-Nd4, Cp, BC017643, Agt, Gm5859, Erdr1x, Itgad, Fmo5, Pkp2, 1700048O20Rik, Amigo2, Gm44821, Ms4a4a, Pygm, Zfp87, Hmgn5, Fmo2, Mchr1, Tmem221, Bspry, Gm3005, Adam15, Col17a1,
Rpl21, Drd1, mt-Nd6, Sowaha, Prxl2a, Fbln5, Etnppl, Pcp4, Adss1, Hif3a, Cd7, Serpinc1, Mobp, Cyp4f15, Fbln1, Ddit4, Rgs17, Mt1, Ptgds, Ca11, Lefty2, Cyp4v3, Galnt16, Cyp4f14

Down-regulated or lower (249):
Hopx Aspa Traf3 Kif21b Dennd5a Acsm2 Dnaaf1 Serpinb1a Kcnj10 Cspg5 Arhgef12 Drc5 Tst Slc25a18 Plxnb3 Hycc1 Btg2 Tubb2b Fzd10 Rhoq Shisa8 Arsg Padi2 Olfml3 Nos3
Kifc3 Sfpq Lgr6 Kcnk13 Mettl14 Cx3cr1 Sh3pxd2b Me1 Fat1 Hoxd3 Gm7887 Foxg1 Tmem278 Ccp110 Fam222a Kif13b Aqp4 Gm21992 Gm9762 Cacng5 Dock5 Myoc Arhgap23 Sp8 Sc5d
Siglech Exoc3l4 Fam53b S1pr1 Adcy1 Mamdc4 Gltp Afap1l1 Slc8b1 Paqr6 Map4k4 Glud1 Hoxa3 Mtss2 Dip2a Medag Ptprb Sstr4 Doc2g Pgam1-ps2 Hmgcs1 GM20425 Sipa1l2 Unc5b Igsf1
Tshz3 Ndrg1 Lpar1 Fads2 Rccd1 Pde8a P2ry12 Olig1 Emp2 Prr18 Papss1 Spry2 Ltbp4 Tek Septin4 Ado Fabp7 Dbx2 Lgr5 Gjc2 Itga1 Opalin Gm13722 Dnah11 Eml1
Ano4 Sox4 S100a8 Tmem229a Asrgl1 Tmem63a Il6st Slc6a2 Tgfa Gpr37 Gm6882 Appl2 Rassf3 Pls1 Fam177a2 Pacs2 Pkd2l2 Galk1 Sema6d Slc13a5 Vamp5 Tmem254 Serinc5 Egr1 Cdcp1
Sgpl1 Gramd4 Lrig1 Espl1 Tnxb Slc38a5 Slc8a1 Slc6a9 Thsd1 Hexb Fcrl2 Gjb1 Reep3 Psph Omp Phlda1 Epb41l2 Fbln7 Col11a2 Samd4 GM9864 Mcam Myo10 Slco1c1 Enpp6
Gna12 Crhr1 Dmrta2 Bfsp2 Tmem40 Dbh Phldb1 Tcp11l1 Sfxn5 Myo16 Slc6a5 Ankrd50 Gm42791 Lnpep Tll2 Lrrc75b Glcci1 Itgam Phgdh Gm17971 Ighm Glra1 Col27a1 P2ry13 Ugt8a
Kcnk9 Jam2 Traf1 Ncan Gldc Sox18 Trem2 Plekhh1 Hsd3b2 Igdcc4 Cdh20 Gm6206 GM17420 Fnbp1 S100a5 Nipa1 Gm28043 Ca2 Fgfr2 Zxda Zeb2 Nfic Plp1 Phlpp1 Ednrb
Msh5 Pllp Rpe65 Lxn Sox21 Gkn3 2810459M11Rik Gm20708 Itga6 Cobll1 Grm4 Gm10684 S100a9 Plxdc2 Gm45140 Tnc Slc6a11 Brca1 Fignl2 Adamts4 Ephb1 Gng4 Cd300a Ptn Sall1
Pagr1a Olfml1 Insc Dock1 Rimkla Frmd8 Evi2a Kctd5 Hpgds Gpr34 Cdr2 Nbas Trim59 Qdpr Cryab Gm7334 Abhd3 Col6a5 Ecscr Prex1 Sox10 Tshz1 Gatm Tril
